Silenced gene: KCNK6
Species: Homo sapiens
Database: CM4AI KOLF21J CRISPRi Gene Perturbation Atlas, Harmonizome

Up-regulated genes (266):
TAF9B TNFSF10 CSAG2 MRPS18C ATP6V0D2 WFDC10B OR56A3 OR8D4 YWHAE RUNX2 GPD1 RNF227 ADORA3 ANGPTL5 SCNN1B DLX3 ZNF385D HHIPL2 CALHM2 PDCD6 PTPRC ALOX15 PRF1 CDSN P2RY13
SCGB1D2 GH1 CPN2 MAGED4B KLF16 NEU4 CD300LB APOO TREH NKX6-3 OR10AG1 IL1RN TMEM132D ATG2A CFAP157 TMEM95 KIRREL2 SIM2 UPK3A RHEX TAS2R10 GPRC6A FNDC5 ANGPTL8 MCM5
LCT SLC25A22 P2RX2 CYP27C1 CABCOCO1 HBE1 IFITM5 ZNF318 DMC1 LILRA6 RPL34 BMP2 HNRNPA1L3 UBA6 KLHL6 TRPV6 TMPRSS11A HYAL2 CRYAA CRYGA CRYGN IHH LCN10 SAMD9 SLC28A1
TRIM55 ATP6V0C MYOG GATA5 OR10A4 UCMA PABPC1L2A HOXD13 SPATA16 GLYATL1B MR1 MEIS1 MAN1B1 SPATA46 ELFN2 SNTN LRRC53 CARD18 HSF5 S100Z HELT ARHGEF18 NIM1K PLEKHG7 OC90
MRAP EEF2 CARD8 MYL2 TEKT5 AGTR1 EDAR MARVELD1 SMYD1 CD247 RGPD4 OPA3 IRX1 MMP11 ALAS2 FAM135B NKAPL CLDN2 IFNL3 RHOJ BTBD16 OR7A17 POLR3B TCIM SLC25A34
RFWD3 NACA2 CST11 NKX6-2 FRMPD1 GUCY2F EVC2 STEEP1 TESPA1 LEP TRNP1 IKZF5 EPHA3 CIITA AGBL4 GCSAML HGS PNMA6E EXOC8 SERPINA5 ABCG5 SLC6A17 CACNG2 TRPM1 OR4F15
CD28 IGF1 ABHD15 LOC124903372 FBP1 HHEX PI4K2A BSX SPAG5 RBM4B GNA15 PDPR TEX50 H3C11 TBXT TRA2B APOBR EDRF1 RFX6 TMEM139 TAF15 DIAPH2 EFEMP2 OR52E5 CELA2A
TBC1D28 ZC3H11B CCDC42 FRRS1 KRTAP13-4 CFAP52 PPT1 GRIA1 ADGRF3 IFITM10 ACTL8 BUB1B DPPA3 AKR1B15 GNMT SHISA8 NDUFA6 LSAMP B3GNT5 IGSF22 FAM187B COXFA4L3 SULT1A4 CD160 LRRC38
AQP4 ZSCAN18 CH25H AGO2 FGFRL1 HGD CFB GOLGA8A DYNLL2 UBE2D2 OR52H1 C11orf87 CCND1 FKBP1C PAPOLB MUCL3 OR2T8 ATP4A WDR93 ZNF441 CHRND TMEM132C IGF2 LRRC52 SLC25A36
FGF16 MEGF10-DT PDHA1 ARF5 FAM25G HBA1 STRC TXNDC8 IGFBP6 SGK3 PMIS2 ASAH2 ALKBH1 SRP9 RPS26 SOHLH1 SLITRK2 CNGB1 DES IMPG1 EPS8 MRGPRE FAT4 MACC1 MYSM1
OCM ATP5MF TPPP3 LIM2 SPATA9 GOLGA6L10 NUP93 SPACA7 EDDM13 RHOD CFP IL31RA KCNA5 NDUFAF4 ZNF582 SNX33
